CPC017 MCF7 6H-digitoxin-10.0
Homo sapiens, Enrichr library LINCS L1000 Chem Pert

Set type: genes differentially expressed after treatment with a drug or compound
Resource: https://clue.io/

Up-regulated or higher (113):
PGGT1B, ODR4, USP14, CD44, NPTN, NOTCH1, SPAG7, CARMIL1, GTSE1, NPR2, CASKIN2, TLCD3A, ATP2B1, STAT1, CAPN10, CACNG4, ELF5, AASS, CDH15, SFN, SORBS3, CHD8, KCND3, OGFRL1, NALF2,
PRCP, H2BC4, BAP1, ZNF862, SLC30A3, OR7A5, ABCF2, ARID3B, PPP2R5C, BNIP3, GMFB, BATF, PAGR1, AQP1, NABP1, HOXA1, ADAMTS7, ANGPTL2, AMDHD2, ABCD3, IVNS1ABP, PPFIBP2, SFI1, COL11A1, MATR3,
GABRA3, ZNF91, PPP2R5B, CEP72, HNF4G, GPR137, ASAP2, CDKN2D, C11orf71, DNAI2, BHLHE40, BAHCC1, CUL4B, HNRNPAB, BAG4, NRP1, STUM, CCKBR, EPS8L1, LAP3, CDK13, AKR1B1, ITGB1, CCL18, IL22RA1,
KCNK1, TRAM2, BDH2, IQGAP1, GPR107, CCND2, RACGAP1, BLTP1, CEP104, KANSL2, DSG2, REG1CP, C1QA, APOO, AURKA, COL1A1, PROM1, CACNG5, HOMER2, ARHGAP28, UTP14A, PGRMC1, SMYD3, RAD50, COPZ2,
KBTBD11, CYLD, ZKSCAN5, DDX28, COL10A1, ARID5B, LAX1, COIL, TAF1A, CCDC59, TRMT5, CTRL, PTPN22

Down-regulated or lower (56):
PRDM14, ACAA1, GART, CFLAR, ARHGAP26, MNAT1, COASY, ACAT1, DNAI1, HGFAC, CPA4, B4GALT7, FHL1, IL1B, CYP2W1, GABPB1-IT1, DOCK6, NPEPL1, HOXA10, ITFG1, ARHGAP15, VIPAS39, BEX4, BLMH, GRK1,
WASHC4, CTSD, CCNB2, IPO13, PAK6, COPB2, ZNF586, DCAF16, HS3ST3A1, FZD9, GFI1, GALR3, ASAH1, LYRM1, EFCAB14, CASP10, CDK1, MYDGF, KCNQ4, LPGAT1, TIAM1, GFPT1, AMBN, C6orf120, PSMG1,
HLA-DRA, CTSE, TRAPPC6A, AKR1C1, CSNK1A1, MELK
